CPC006 HT29 6H-verapamil hydrochloride-10.0
Homo sapiens, Enrichr library LINCS L1000 Chem Pert

Set type: genes differentially expressed after treatment with a drug or compound
Resource: https://clue.io/

Up-regulated or higher (1):
- HESX1 (HESX homeobox 1)

Down-regulated or lower (11):
- SOS2 (SOS Ras/Rho guanine nucleotide exchange factor 2)
- MARS1 (methionyl-tRNA synthetase 1)
- DKC1 (dyskerin pseudouridine synthase 1)
- CTNNA1 (catenin alpha 1)
- BRD3OS (BRD3 opposite strand)
- JPT2 (Jupiter microtubule associated homolog 2)
- TBC1D1 (TBC1 domain family member 1)
- NPR2 (natriuretic peptide receptor 2)
- TCF12 (transcription factor 12)
- EN1 (engrailed homeobox 1)
- RREB1 (ras responsive element binding protein 1)
